Organism: Homo sapiens
Source: Enrichr library LINCS L1000 Chem Pert
Set type: genes differentially expressed after treatment with a drug or compound
Resource: https://clue.io/

Up-regulated or higher (133):
PRCP DBH A4GALT DKFZP434A062 COL18A1 PTPRC MCOLN1 TEDC2 ELP4 C6orf120 CAPN9 APOE BCL7C HTR5A BBIP1 XIST CHIT1 CCKBR DICER1 ATN1 ADCYAP1 ACOX3 MELK TAF7L ATP6V0A2
PPP6R1 DAPK1 CIB2 FAM135A ASS1 GINS3 DNMT3L CRH PTK2B CELSR3 CXCL10 FRS2 CCNA2 DPM2 ASPH CPNE6 DMPK RAB31 CD3E CAMK2B DR1 TCP11L1 GRK6 ARID1A APBB2
CREG1 BAX AKR1C2 ERBB3 PLPBP APIP HERC6 AMDHD2 CAPZB BICC1 EN2 EXOC7 KCNA2 CCDC144A ATXN10 CYP11A1 HIC2 PIP4K2B ASRGL1 KRT10 CRISP1 RIPOR1 IGF2R TBC1D9B DNAH3
PLS1 CXCL11 DOCK2 BNIP3 C10orf95 FOXO4 AVP DLGAP1 DNASE1L3 AP1S1 FOXN3 ARFIP2 ANGPTL2 GHR ARID4B CHRNA2 ARL4C PPIG WWC2 NAXD CCND2 FSHB IGHM KAT8 CFH
COL1A1 DUSP22 BMP15 MPIG6B CCT6A FBXO24 ARHGAP28 CTNNA1 KIR3DL1 CHRDL1 FOSL2 CCNA1 NOTCH1 CA12 MXI1 ACADL BIRC2 CTBP1 HMGXB4 FXYD5 CACNA1D ATP6V0A1 CLCN7 VWA7 GTF2H3
BAP1 ETV2 DCTD DSG2 EPOR NEU2 HSPH1 PKP3

Down-regulated or lower (114):
- GBX1 (gastrulation brain homeobox 1)
- ELK4 (ETS transcription factor ELK4)
- LOC100170939
- FBXO11 (F-box protein 11)
- JMJD6 (jumonji domain containing 6, arginine demethylase and lysine hydroxylase)
- CYP2A7P1 (cytochrome P450 family 2 subfamily A member 7 pseudogene 1)
- ARHGAP32 (Rho GTPase activating protein 32)
- COX7C (cytochrome c oxidase subunit 7C)
- ALX3 (ALX homeobox 3)
- EPHA4 (EPH receptor A4)
- COLQ (collagen like tail subunit of asymmetric acetylcholinesterase)
- ACTR2 (actin related protein 2)
- PUM2 (pumilio RNA binding family member 2)
- TCERG1 (transcription elongation regulator 1)
- DNAI2 (dynein axonemal intermediate chain 2)
- PRDM2 (PR/SET domain 2)
- COL5A1 (collagen type V alpha 1 chain)
- CGGBP1 (CGG triplet repeat binding protein 1)
- PCM1 (pericentriolar material 1)
- NUP93 (nucleoporin 93)
- GNG11 (G protein subunit gamma 11)
- AGK (acylglycerol kinase)
- ARL6IP4 (ARF like GTPase 6 interacting protein 4)
- AHSP (alpha hemoglobin stabilizing protein)
- GABRP (gamma-aminobutyric acid type A receptor subunit pi)
- NUSAP1 (nucleolar and spindle associated protein 1)
- DMAC2L (distal membrane arm assembly component 2 like)
- DIPK2B (divergent protein kinase domain 2B)
- RFX5 (regulatory factor X5)
- FHL2 (four and a half LIM domains 2)
- DMP1 (dentin matrix acidic phosphoprotein 1)
- DSP (desmoplakin)
- CD81 (CD81 molecule)
- VPS72 (vacuolar protein sorting 72 homolog)
- HLA-DMA (major histocompatibility complex, class II, DM alpha)
- ASMT (acetylserotonin O-methyltransferase)
- FERMT2 (FERM domain containing kindlin 2)
- RAC2 (Rac family small GTPase 2)
- GRM4 (glutamate metabotropic receptor 4)
- NOSIP (nitric oxide synthase interacting protein)
- HIF1AN (hypoxia inducible factor 1 subunit alpha inhibitor)
- CDV3 (CDV3 homolog)
- ASGR1 (asialoglycoprotein receptor 1)
- CSPG5 (chondroitin sulfate proteoglycan 5)
- XPNPEP1 (X-prolyl aminopeptidase 1)
- MNAT1 (MNAT1 component of CDK activating kinase)
- CASP3 (caspase 3)
- GPR161 (G protein-coupled receptor 161)
- HRH3 (histamine receptor H3)
- ATP2C1 (ATPase secretory pathway Ca2+ transporting 1)
- CCDC93 (CCC complex scaffolding subunit CCDC93)
- HILPDA (hypoxia inducible lipid droplet associated)
- SMNDC1 (survival motor neuron domain containing 1)
- ABHD4 (abhydrolase domain containing 4, N-acyl phospholipase B)
- ALDOC (aldolase, fructose-bisphosphate C)
- CHD3 (chromodomain helicase DNA binding protein 3)
- EDA (ectodysplasin A)
- HFE (homeostatic iron regulator)
- HMG20B (high mobility group 20B)
- PRR15L (proline rich 15 like)
- LPGAT1 (lysophosphatidylglycerol acyltransferase 1)
- ACTR5 (actin related protein 5)
- DDX10 (DEAD-box helicase 10)
- FBLN2 (fibulin 2)
- ARID4B (AT-rich interaction domain 4B)
- CRYBB1 (crystallin beta B1)
- AATF (apoptosis antagonizing transcription factor)
- DNM2 (dynamin 2)
- HNRNPDL (heterogeneous nuclear ribonucleoprotein D like)
- CD4 (CD4 molecule)
- KRT19P2 (keratin 19 pseudogene 2)
- CGA (glycoprotein hormones, alpha polypeptide)
- B3GALT1 (beta-1,3-galactosyltransferase 1)
- CYP1A1 (cytochrome P450 family 1 subfamily A member 1)
- DNAH17 (dynein axonemal heavy chain 17)
- SPTAN1 (spectrin alpha, non-erythrocytic 1)
- NOC2L (NOC2 like nucleolar associated transcriptional repressor)
- TUBB6 (tubulin beta 6 class V)
- HRC (histidine rich calcium binding protein)
- ASF1A (anti-silencing function 1A histone chaperone)
- TCF3 (transcription factor 3)
- LINC01565 (long independently transcribed non-coding RNA 1565)
- CAPZA2 (capping actin protein of muscle Z-line subunit alpha 2)
- METTL4 (methyltransferase 4, N6-adenosine)
- GNPDA1 (glucosamine-6-phosphate deaminase 1)
- EML3 (EMAP like 3)
- ATP2A3 (ATPase sarcoplasmic/endoplasmic reticulum Ca2+ transporting 3)
- RPAP1 (RNA polymerase II associated protein 1)
- CAND1 (cullin associated and neddylation dissociated 1)
- USP14 (ubiquitin specific peptidase 14)
- CDK5RAP3 (CDK5 regulatory subunit associated protein 3)
- FHL3 (four and a half LIM domains 3)
- FAM32A (family with sequence similarity 32 member A)
- CISD1 (CDGSH iron sulfur domain 1)
- TRAPPC6A (trafficking protein particle complex subunit 6A)
- GAL (galanin and GMAP prepropeptide)
- EYA2 (EYA transcriptional coactivator and phosphatase 2)
- BMP4 (bone morphogenetic protein 4)
- FGFR2 (fibroblast growth factor receptor 2)
- KCND3 (potassium voltage-gated channel subfamily D member 3)
- CASP1 (caspase 1)
- CLIC3 (CLIC family member 3)
- KBTBD2 (kelch repeat and BTB domain containing 2)
- CAPZB (capping actin protein of muscle Z-line subunit beta)
- H3C11 (H3 clustered histone 11)
- TSPAN3 (tetraspanin 3)
- TMCO1 (transmembrane and coiled-coil domains 1)
- FBN1 (fibrillin 1)
- CBX3 (chromobox 3)
- CD3G (CD3 gamma subunit of T-cell receptor complex)
- CROCC (ciliary rootlet coiled-coil, rootletin)
- DBP (D-box binding PAR bZIP transcription factor)
- RAB3GAP1 (RAB3 GTPase activating protein catalytic subunit 1)
- DAXX (death domain associated protein)

Gene set: CPC007 MCF7 6H-vorinostat-10.0
